Organism: Homo sapiens
Source: Harmonizome dataset NIBR DRUG-seq U2OS MoA Box Gene Expression Profiles
Set type: drug perturbation
Association: gene-drug perturbation associations by differential expression of gene following drug perturbation
Measurement: gene expression by RNA-seq

Increased expression (4):
- DAD1 (defender against cell death 1)
- MYL2 (myosin light chain 2)
- RPS18 (ribosomal protein S18)
- PPDPF (pancreatic progenitor cell differentiation and proliferation factor)

Decreased expression (3):
- PSMA2 (proteasome 20S subunit alpha 2)
- CDKN2C (cyclin dependent kinase inhibitor 2C)
- TTF2 (transcription termination factor 2)

Gene list: CB-11-GB40_0.01uM
Dose=0.01uM, Smarca2-IN-6, ATPase SMARCA2, SMARCA4 Inhibitor targeting SMARCA2, SMARCA4 (Novartis, 145992229)
Link: https://pubchem.ncbi.nlm.nih.gov/compound/145992229
